Perturbed factor: SP1 (DataSet_02_67)
Species: Homo sapiens
Database: KnockTF
Method: differential expression after knockdown or knockout of a transcription factor or cofactor; direction is not given

Most changed genes, in the source's order (500):
NAALADL2, BCL11A, ATP6V1G2, PHF21B, TFF3, RNLS, C7, INSYN2B, BNC2, ENOX1, PARVG, EPB41L4A, ALPK2, TSSK2, MYO3A, KMO, ZNF704, PKHD1L1, B3GAT1, FREM2, RGS6, BMP7, C16orf90, CYP39A1, VXN,
ABCC8, SCHIP1, LIN7A, XKRX, FST, DTX1, WDR38, C1QTNF1, PGC, KCNC2, TBC1D9, DPYSL5, KLRG2, GRAMD1B, DPP6, ZNF385B, USH2A, SPP1, SH2D1A, MPPED2, ADAMTS1, CFTR, LILRB1, CHRFAM7A, LOC643733,
NRXN3, SAG, FCRL6, ZBTB7C, CTRC, MRO, SLC5A9, CNTN6, FRMD4B, LINC03040, LRRC19, H4C12, COL25A1, LRP2, SOX10, ATP6V0A4, ALOX12B, CD300A, PRDM6, SIDT1, RSPH10B, LDB2, ARPP21, OR2G2, CD36,
CHRM1, PIGR, LMO3, ALOX15, PAWR, PCDHA6, SPACA3, SYTL5, PCLO, OR9Q1, KRT6A, EPS8, RPL31P11, MIR17HG, TYROBP, OR2T5, PSD3, WBP2NL, PAX5, SLC6A12, MMP2, LEFTY2, GCNT1, PSG3, OLFM4,
CCL3L3, GAS7, IL1R2, IL1RN, LY75, OR1D5, ULK2, TNFSF8, CYP17A1, MACROD2, SIGLEC6, AMDHD1, LOC344967, TLR10, CAPN8, MTNR1A, BASP1, ADRB1, RAPGEF4, PHEX, ACOT1, CALCRL, PTPRZ1, HOOK1, ABCA9,
PRTG, GPX2, OR10G3, OR10K2, CREB3L3, IGFBP2, ARMC3, IGDCC3, UGT1A7, RAET1K, RPPH1, ADAM12, SORBS2, CHST13, LILRA6, SPOCK1, FGF12, ARL14, PATJ, ADAM28, COL20A1, SIRPB1, NOVA1, STOX2, H1-0,
OR6Y1, ACTL9, MAGEA9, JHY, VWF, TPO, TMC2, CTNND2, ADAMTSL1, SPATA12, VGLL3, IRF8, FUT5, TFAP2C, INSL3, APOA2, RASGRF1, EFEMP1, VAV3, SCN1A, MYO1H, OR1I1, ARNT2, FCN3, GDPD4,
GEM, SLC1A3, CD244, KRT17, CTSW, HRH2, NRG3, EGFL6, LOC339803, EBI3, EPB41L3, TMEM119, PRRX1, EGFR, SOX7, CYP4F3, SRPX2, FMN2, CCN6, SELPLG, ENPP1, LRRTM1, CD200R1, CCDC110, PCDHGC3,
COL16A1, CFP, PGBD3, NRG2, DMBT1, GLI2, P2RY10, SEZ6L, LGI1, GRIA3, LRRC4, ARK2C, PNLDC1, ADRA2A, CDH16, FOXL1, HTR3C, TCHHL1, OR1D2, ALDH1A3, SCN10A, ROR1, KBTBD12, KRTAP2-1, PIK3R6,
ABCG2, MSH4, SLC6A4, SOX9, MDFIC, SYCP3, SYT8, ALOXE3, KCNMB2, CLEC5A, FABP6, SFTPB, BMAL2, MCHR1, TRIM31, ALDOB, SPAM1, ITK, GPR20, PNPLA1, DTX3, CCDC68, NOX4, FEZF1, C10orf105,
IL34, SHISAL2A, SAMD11, CNGA4, FHOD3, TUBA3E, PDGFRB, SLC12A3, CD5L, TLL2, TNFSF13B, STOML3, CPLX4, PCSK1, OLFML1, SFTPA2, OR10J1, UNC5B, GPR142, GDPD2, AQP2, ZHX2, LAMA2, AGR2, ILDR1,
LMOD2, CPZ, AMBP, DRD2, TUBA4B, PCOLCE2, ELAVL4, GPHA2, HTR7, DIP2C, CHST6, MATN2, KNDC1, SLC4A4, NOS1, IMPG1, NECTIN4, TMEM26, NEDD9, KCNS1, PI16, MASP1, PKD2L2, RGPD8, IL12RB1,
OPRM1, AUTS2, FAM20C, ITGB2, CLDN14, JCHAIN, H3-5, STMN4, ESR1, SEPTIN3, CHADL, TLR8, LOX, DPYSL3, CRISPLD1, KDR, MDGA2, CYP1A2, LRIT1, SCN3A, C16orf89, CHST9, ZNF618, LHX8, ZMAT4,
SCN4B, TAAR3P, PXT1, ADIPOQ, CCBE1, SLC24A3, TMEM220, PRSS45P, SLC35F1, DLGAP2, PCDHA2, NEURL1B, DEMA1, RBP3, SCARNA13, TNFRSF4, SGCE, CBLIF, GADD45B, OTOP2, CRIP3, KLHDC7A, RARRES1, MS4A2, AMBN,
SIGLEC14, RASAL3, FAM171B, STYXL2, LGALS9, ABCB4, COX7A1, IL6R, CCN3, C1QL2, FCRL3, NLRP3, GSDMA, KRT78, CCN5, POLR2J2, PTPRK, IL3, IGFBP5, LHX1, CCDC80, SIGLEC15, MAS1L, PRSS8, CHRNA3,
LOC100130950, RND3, FHL1, FGD3, PXDN, BARX1, THRSP, PLEKHG4B, RSPO1, ADARB2, KCNIP3, ASPDH, MFAP3L, TMEM278, FAM149A, DSCR10, ADAD2, IGSF9B, NID2, TNS3, LRRC25, SLC35F3, BARX2, FOLH1, ANGPTL2,
PAQR5, SLC13A5, ZNF462, CD96, TTLL6, RAPH1, CCDC190, SPON1, IL17B, PRSS2, DAO, CABP1, TMEM200A, ATCAY, PARM1, INSYN1, RHEX, FLJ42393, PJVK, DAB2IP, ARHGEF4, CLSTN2, CDH5, CALHM6, CADPS,
VIT, DUSP6, SCARNA16, HCK, RFPL4A, KCNIP4, TNC, SLC5A1, WWC1, SLC25A2, NRN1, CSH1, KLK3, TMEM108, ALDH7A1, MMP10, NSG2, ATOH7, CAV3, C5orf47, OR2C3, LPAR1, SPRR2D, OSBPL1A, RARRES2,
SIT1, NXPH1, ACSM1, GNAT2, SCGB3A1, CPA5, CEP15, KRT222, CD44, EPHA8, EDA2R, WDR64, GSG1L, CGB5, OR13A1, CYP4F2, ITLN1, SVIL, PMEPA1, RUNX2, RIPOR2, RIN3, CYTH4, AK7, LILRA2,
AQP6, TIMP3, MN1, PCDHAC2, CLU, UPP1, SIGLEC10, HBM, SERPINE2, EGFLAM, COL21A1, KRTAP10-12, MGC16275, TNFRSF14, ANKRD53, PSG6, G0S2, IL1B, CYP46A1, OCLM, HTRA3, KCNQ2, NECAB2, B4GALT6, STEAP4
